Organism: Homo sapiens
Source: Harmonizome dataset LINCS L1000 CMAP CRISPR Knockout Consensus Signatures
Set type: gene perturbation
Association: gene-gene associations by differential expression of gene A following perturbation of gene B
Measurement: gene expression by L1000 assay

Increased expression (250):
LTF, SFRP1, HERPUD1, ALDH1A1, ANXA3, SHTN1, SERPINA1, FIS1, S100A7, CDH1, F5, LYST, SLC5A6, XIC, NCAM1, MGP, PBX1, S100A8, HPGD, CAMK2N1, CES1, APOB, RUFY3, SLC16A1, CDH3,
SERPINA3, DDR2, CST3, IGFBP5, EPCAM, MS4A3, GPC3, CLC, SLC7A7, ENTREP1, DEPP1, TACSTD2, CEACAM1, LTA4H, GNA11, RAB38, SPRR1B, COL4A5, TIA1, DCT, CIAO3, LGMN, F13A1, SQLE, ASAP2,
PRR15L, EREG, PLOD2, GABRP, APOH, IRF8, APOA2, TRIB3, PRAME, CXCR4, UGP2, PLA1A, ACTN1, OLFM4, SLC25A6, FOXN3, MICAL2, ZFAND5, RASSF2, LMO3, SLC26A2, PGC, ALDH5A1, APOA1, IL1RN,
CEP68, PFN2, DLG1, MPO, ELANE, STAT5B, NAGK, CCNB1IP1, SPRR3, BEX1, ZFP36L2, GRIA2, KRT6A, GUCY1A1, KCNK3, S100A9, PIK3C3, MARCKS, GALNT3, LGALS2, HSP90B1, SVIL, RHOB, SPARCL1, DTX4,
SYK, P4HB, ELOVL5, ITIH2, ALB, PLEKHA1, GOLGA8A, MAOA, MNDA, FUCA1, CROCCP2, IGSF3, KRT6B, APOC3, NPC1, SPINT2, AREG, SERP1, TMCC1, COCH, MAN2A1, NBPF10, PRTN3, SETBP1, ADM,
HLA-DQA1, CASC3, DEFA4, C4BPA, MARCHF7, STX18, YBX3, SELL, MTCL1, MYBL2, ACSL1, SINHCAF, AHSG, ST18, CD52, KRT19, CAPN3, IRF6, PEG3, RNASE2, RANBP2, HNRNPA3, EIF3E, SLC24A3, ANP32E,
LUM, CDS1, CANX, PAX5, BPI, SRSF1, FXYD6, SLC6A8, TM4SF4, GRB14, GSTA1, CDA, FCN1, SERBP1, CADM1, PAFAH1B1, MAPK1, SULT1C2, DRAM1, TRAPPC12, RNASE3, KRT18, TYMP, PON3, PTGIS,
CREB3L2, EHBP1, MANSC1, YME1L1, MYO5C, EIF2S3, NOP53, KIDINS220, ZSWIM8, DDAH1, EIF4B, DUSP1, TMSB15A, CD44, TUG1, HILPDA, LAMP2, TBX3, ALDH2, PER1, RPS6KA5, CD163, ATP10D, CLCA2, ZNF318,
GOLGA4, PMM2, AKAP1, ERGIC2, USP13, HAND2-AS1, ZNF410, RALB, FXR1, ZKSCAN1, IDH2, FABP6, FBLN1, UBL3, TBC1D1, PRKCZ, VPS72, PI4KA, ST3GAL5, TTLL4, CTSZ, BCL2, FGR, APOLD1, FBN2,
RGS5, APLP2, COPA, HHEX, POLR1D, SFN, PPP1CC, ATXN1, PLCB4, GOLM1, ABCC2, MTARC1, ATP6V1D, ARHGEF4, DHTKD1, ZBTB18, GABRE, IRS2, TNFAIP8, ASPH, USP10, RPS5, EFR3A, GABBR1, ORC1

Decreased expression (250):
TIMM22 HTRA1 CHAC1 HS2ST1 NAT1 DDX11 TNNT1 SLC39A8 AQP3 ASS1 CTSD ID4 CXCL14 SSBP2 ADIRF WT1 GAS1 LAT2 DOK5 CRYAB SRGN LSM5 SCGB2A2 MT1F MT1H
STK17A FCGBP VCAM1 CDH6 MT1E FBXO11 CHI3L1 CTH NOTCH1 SATB2 FABP5 PTK2B TSPAN12 IRX5 ADGRG2 PPIC SCRG1 NID2 MT1X SCGB2A1 AHR TMEM100 PSAT1 CTSW MUC4
KCNE4 CDH11 MATN2 IFITM2 COMP TRIB2 MT1HL1 CLIC5 TNFAIP6 PDGFA SLC12A2 ITM2A S100A4 SLC38A1 CEMIP BCL3 MT1M SGK1 PDGFD PYCARD GAP43 FSCN1 TGFB3 MCAM LYPD1
IFITM1 COL6A3 GSS TFPI2 CALB1 PDGFRA SIX1 DHRS2 RGS4 RTN2 BCHE HOXC10 XYLT1 TSPAN3 LRP4 DNAJC12 SMAD6 PHLDA1 PDE4D METRN MNAT1 FRZB TRIM36 CX3CR1 GDF15
SST CYP1A1 BCAT1 ZNF329 CBS RPS27L GCLM ITPRID2 BBLN LPAR1 ZFPM2 CASP7 PLAT PPIP5K2 NR2F1 SLC7A11 HCLS1 CTNND1 CFI SPP1 TIMP1 LGALS1 C1QTNF3 RELN KCTD12
CCN2 LAMP5 ID3 SLC44A4 CA12 PPFIBP1 FST BAMBI PSPH CRIP1 CXCL6 SCAF4 ZCCHC10 MFAP3L CXCL3 OLFML3 PRKD1 HOXD1 GNE PCSK1 ATP2B1 SCG5 USP46 SH3BGRL3 AOC1
EPB41L1 CLIC1 ICAM2 MRPS30 VAMP1 THY1 AKR1C2 NEFH NNMT SPOCK2 MT1G PLAAT4 PLA2G2A ACAT2 SLITRK5 S100A11 EPYC MT2A RHOBTB3 SPATA20 BCAT2 MUC2 GAREM1 RAB8A FMNL1
COL10A1 TRAPPC6A MMP1 PTGS2 KCTD9 NECTIN3 ELF3 PTGER4 RANBP6 EIF4E DDAH2 BMERB1 PPP1R14B SLC34A2 GPM6A ITM2C CLIP2 TPBG FIBP SNAI2 RPL39L LSM4 RCAN1 NXT2 SERPINE2
OSBPL3 INHBA MEOX2 HCFC1R1 ZG16 SEMA5A DAXX AKR1B1 TMEM14A PLK2 CPSF4 ARHGEF10 POLR2L MID1 SCAND1 CD9 SEMA3A GPX2 VWA5A TCTA IFNAR1 ENDOD1 ARL4C PPT2 STS
VAMP2 C1QB MMP10 PPARG LRRC19 GMDS FEZ1 NVL SPRY4 EPHB2 TMEM176B TPM4 CSK MRC2 NDUFS8 SERPINI1 ST6GALNAC5 COX8A CNR1 NPAS2 ITGB2 SOD1 ARHGEF2 ID2 MARCKSL1

Set: NPY5R
neuropeptide Y receptor Y5.  (NCBI Entrez Gene Database, 4889)
Link: https://ncbi.nlm.nih.gov/gene/4889
